Organism: Homo sapiens
Source: Harmonizome dataset Carcinogenome Chemical Perturbation Carcinogenicity Signatures
Set type: small molecule perturbation
Association: gene-small molecule perturbation associations by differential expression of gene following small molecule perturbation
Measurement: gene expression by L1000 assay

Increased expression (22):
- CIAO3 (cytosolic iron-sulfur assembly component 3)
- PACSIN3 (protein kinase C and casein kinase substrate in neurons 3)
- HERC6 (HECT and RLD domain containing E3 ubiquitin protein ligase family member 6)
- ABCC5 (ATP binding cassette subfamily C member 5)
- CHMP6 (charged multivesicular body protein 6)
- CXCL2 (C-X-C motif chemokine ligand 2)
- NUDT9 (nudix hydrolase 9)
- LOC122526780 (uncharacterized LOC122526780)
- GATA3 (GATA binding protein 3)
- DYNLT3 (dynein light chain Tctex-type 3)
- MEST (mesoderm specific transcript)
- VPS28 (VPS28 subunit of ESCRT-I)
- ABHD4 (abhydrolase domain containing 4, N-acyl phospholipase B)
- MAPKAPK5 (MAPK activated protein kinase 5)
- STIMATE (STIM activating enhancer)
- HSPA8 (heat shock protein family A (Hsp70) member 8)
- LPAR2 (lysophosphatidic acid receptor 2)
- CHEK2 (checkpoint kinase 2)
- CCL2 (C-C motif chemokine ligand 2)
- SFTPB (surfactant protein B)
- GDPD5 (glycerophosphodiester phosphodiesterase domain containing 5)
- DYRK3 (dual specificity tyrosine phosphorylation regulated kinase 3)

Decreased expression (24):
- PKIG (cAMP-dependent protein kinase inhibitor gamma)
- TLCD3A (TLC domain containing 3A)
- PPP2R3C (protein phosphatase 2 regulatory subunit B''gamma)
- LDHD (lactate dehydrogenase D)
- HERPUD1 (homocysteine inducible ER protein with ubiquitin like domain 1)
- TLR4 (toll like receptor 4)
- ST6GALNAC2 (ST6 N-acetylgalactosaminide alpha-2,6-sialyltransferase 2)
- PEG10 (paternally expressed 10)
- SNX11 (sorting nexin 11)
- DHRS7 (dehydrogenase/reductase 7)
- GNAS (GNAS complex locus)
- TRIB3 (tribbles pseudokinase 3)
- ZNF586 (zinc finger protein 586)
- CD58 (CD58 molecule)
- CEBPD (CCAAT enhancer binding protein delta)
- GOLT1B (golgi transport 1B)
- SCAND1 (SCAN domain containing 1)
- ISOC1 (isochorismatase domain containing 1)
- OXA1L (OXA1L mitochondrial inner membrane insertase)
- SPAG4 (sperm associated antigen 4)
- TWF2 (twinfilin actin binding protein 2)
- SLC22A4 (solute carrier family 22 member 4)
- TARBP1 (tRNA guanosine 2 -O-methyltransferase TARBP1)
- RNF167 (ring finger protein 167)

Set: CRCGN010_HEPG2_24H:N01
dimethylnitrosamine 39.8 um perturbation at 24 h in HEPG2 (Carcinogenome)
